Trametinib (DMSO_LS 180
Homo sapiens, Harmonizome dataset Tahoe Therapeutics Tahoe 100M Perturbation Atlas

Trametinib (DMSO perturbation in LS 180 cell line (Tahoe Therapeutics)

Set type: drug perturbation
Association: gene-drug perturbation associations by differential expression of gene following drug perturbation
Measurement: gene expression by RNA-seq

Increased expression (100):
SLC12A2, MDM2, FTH1, HSPA5, DSPP, PRELID2, EREG, PABPC1, MUC13, SHROOM3, GOLGA4, SPTBN1, FAM13A, ETS2, EEF2, GPHN, AHNAK, P4HA1, AGAP1, ZFAND3, CACNB2, OGA, NALF1, TNFRSF10B, ARL15,
PTEN, INSIG1, EPCAM, ITPR2, TRIM2, PIGR, DSCAM, GFPT1, NRXN3, ANKRD11, ZNF292, FOXP1, PUM2, GNAQ, RNF43, RBM39, ARHGAP32, MYH9, CNOT1, WAC, CEMIP2, BCKDHB, CANX, PARD3B, HSP90AB1,
KDM3A, CDH17, CDK19, CALR, EEF1A1, KMT2E, KLF5, RAB3GAP1, PTBP3, MECOM, SCD, ANK3, MBD5, FNBP1L, RAB1A, TNKS, GSK3B, ZBTB20, PELI1, NAALADL2, HNRNPA2B1, SPATS2L, CDC42SE2, PCCA, LGR4,
ATXN1, PDZD8, MYO10, CDPF1, CERS6, DENND4C, HNRNPA1, CLTC, SAMD12, TBL1XR1, MYO1D, GLCE, COG5, TRA2A, KITLG, TBC1D5, DERA, MBNL2, CASK, PIK3C2A, KMT2C, NRIP1, SEL1L, YWHAZ, EHF

Decreased expression (100):
- TMSB10 (thymosin beta 10)
- MUC6 (mucin 6, oligomeric mucus/gel-forming (gene/pseudogene))
- MUC5AC (mucin 5AC, oligomeric mucus/gel-forming)
- HSP90AA1 (heat shock protein 90 alpha family class A member 1)
- ANTXR2 (ANTXR cell adhesion molecule 2)
- GREB1L (GREB1 like retinoic acid receptor coactivator)
- CD55 (CD55 molecule (Cromer blood group))
- TNS4 (tensin 4)
- PHLDA1 (pleckstrin homology like domain family A member 1)
- CEMIP (cell migration inducing hyaluronidase 1)
- TPM4 (tropomyosin 4)
- ONECUT3 (one cut homeobox 3)
- FLNB (filamin B)
- ASPH (aspartate beta-hydroxylase)
- PITPNC1 (phosphatidylinositol transfer protein cytoplasmic 1)
- MT2A (metallothionein 2A)
- PSD3 (pleckstrin and Sec7 domain containing 3)
- ANXA2 (annexin A2)
- GRIN2B (glutamate ionotropic receptor NMDA type subunit 2B)
- CEACAM5 (CEA cell adhesion molecule 5)
- KRT18 (keratin 18)
- LMO7 (LIM domain 7)
- LRCH1 (leucine rich repeats and calponin homology domain containing 1)
- FAT1 (FAT atypical cadherin 1)
- LAMA4 (laminin subunit alpha 4)
- POTEF (POTE ankyrin domain family member F)
- ITGA2 (integrin subunit alpha 2)
- SERPINE2 (serpin family E member 2)
- ST3GAL1 (ST3 beta-galactoside alpha-2,3-sialyltransferase 1)
- ITGB4 (integrin subunit beta 4)
- EEPD1 (endonuclease/exonuclease/phosphatase family domain containing 1)
- SH3D19 (SH3 domain containing 19)
- RNF217 (ring finger protein 217)
- FERMT1 (FERM domain containing kindlin 1)
- PKM (pyruvate kinase M1/2)
- ACTG1 (actin gamma 1)
- FOSL1 (FOS like 1, AP-1 transcription factor subunit)
- ABHD2 (abhydrolase domain containing 2, acylglycerol lipase)
- DCBLD2 (discoidin, CUB and LCCL domain containing 2)
- RPS6 (ribosomal protein S6)
- EGFR (epidermal growth factor receptor)
- S100A6 (S100 calcium binding protein A6)
- MGAT5 (alpha-1,6-mannosylglycoprotein 6-beta-N-acetylglucosaminyltransferase)
- FOS (Fos proto-oncogene, AP-1 transcription factor subunit)
- MUC5B (mucin 5B, oligomeric mucus/gel-forming)
- FTL (ferritin light chain)
- BACE2 (beta-secretase 2)
- EZR (ezrin)
- ESYT2 (extended synaptotagmin 2)
- TFF1 (trefoil factor 1)
- BAIAP2L1 (BAR/IMD domain containing adaptor protein 2 like 1)
- GLS2 (glutaminase 2)
- NAB1 (NGFI-A binding protein 1)
- ITPRID2 (ITPR interacting domain containing 2)
- HMGA1 (high mobility group AT-hook 1)
- EGR1 (early growth response 1)
- ITGA6 (integrin subunit alpha 6)
- MUC17 (mucin 17, cell surface associated)
- CALB1 (calbindin 1)
- MT1X (metallothionein 1X)
- MARCHF3 (membrane associated ring-CH-type finger 3)
- MPRIP (myosin phosphatase Rho interacting protein)
- SLC2A1 (solute carrier family 2 member 1)
- CADPS (calcium dependent secretion activator)
- LOC102724023 (glutamine amidotransferase class 1 domain containing 3B)
- IER3 (immediate early response 3)
- KLK10 (kallikrein related peptidase 10)
- PPP3CA (protein phosphatase 3 catalytic subunit alpha)
- CCND1 (cyclin D1)
- MAML2 (mastermind like transcriptional coactivator 2)
- LAMC2 (laminin subunit gamma 2)
- FOSB (FosB proto-oncogene, AP-1 transcription factor subunit)
- SLC35F3 (solute carrier family 35 member F3)
- ADAM19 (ADAM metallopeptidase domain 19)
- NPSR1 (neuropeptide S receptor 1)
- TPT1 (tumor protein, translationally-controlled 1)
- CYP3A5 (cytochrome P450 family 3 subfamily A member 5)
- LMNA (lamin A/C)
- F3 (coagulation factor III, tissue factor)
- BTG1 (BTG anti-proliferation factor 1)
- SLC7A11 (solute carrier family 7 member 11)
- EHBP1 (EH domain binding protein 1)
- SOX4 (SRY-box transcription factor 4)
- RALGPS2 (Ral GEF with PH domain and SH3 binding motif 2)
- VCAN (versican)
- IGFBP4 (insulin like growth factor binding protein 4)
- TBC1D8 (TBC1 domain family member 8)
- EMP1 (epithelial membrane protein 1)
- B4GALNT3 (beta-1,4-N-acetyl-galactosaminyltransferase 3)
- GBE1 (1,4-alpha-glucan branching enzyme 1)
- MAML3 (mastermind like transcriptional coactivator 3)
- CSTB (cystatin B)
- NDRG1 (N-myc downstream regulated 1)
- ENO2 (enolase 2)
- EFNB2 (ephrin B2)
- PHLDB2 (pleckstrin homology like domain family B member 2)
- MAP3K5 (mitogen-activated protein kinase kinase kinase 5)
- THSD4 (thrombospondin type 1 domain containing 4)
- TUBB4B (tubulin beta 4B class IVb)
- KTN1 (kinectin 1)
